CPC014 A375 6H-a8674-10.0
Homo sapiens, Enrichr library LINCS L1000 Chem Pert

Set type: genes differentially expressed after treatment with a drug or compound
Resource: https://clue.io/

Up-regulated or higher (54):
- RREB1 (ras responsive element binding protein 1)
- DNAH3 (dynein axonemal heavy chain 3)
- GZMK (granzyme K)
- BAZ2A (bromodomain adjacent to zinc finger domain 2A)
- KCNMA1 (potassium calcium-activated channel subfamily M alpha 1)
- ZNF329 (zinc finger protein 329)
- EFCAB11 (EF-hand calcium binding domain 11)
- MAP7D3 (MAP7 domain containing 3)
- CBLL1 (Cbl proto-oncogene like 1)
- NRF1 (nuclear respiratory factor 1)
- CD80 (CD80 molecule)
- BBS4 (Bardet-Biedl syndrome 4)
- HESX1 (HESX homeobox 1)
- GMDS (GDP-mannose 4,6-dehydratase)
- EIF4B (eukaryotic translation initiation factor 4B)
- AAK1 (AP2 associated kinase 1)
- ITGB2 (integrin subunit beta 2)
- DNTTIP2 (deoxynucleotidyltransferase terminal interacting protein 2)
- ARHGEF7 (Rho guanine nucleotide exchange factor 7)
- PNLIPRP2 (pancreatic lipase related protein 2 (gene/pseudogene))
- IL16 (interleukin 16)
- PTMA (prothymosin alpha)
- OTUB1 (OTU deubiquitinase, ubiquitin aldehyde binding 1)
- BLOC1S1 (biogenesis of lysosomal organelles complex 1 subunit 1)
- ATP2B2 (ATPase plasma membrane Ca2+ transporting 2)
- ARHGEF3 (Rho guanine nucleotide exchange factor 3)
- CCDC91 (coiled-coil domain containing 91)
- LOC100508797
- CGA (glycoprotein hormones, alpha polypeptide)
- ATP5PF (ATP synthase peripheral stalk subunit F6)
- NR4A3 (nuclear receptor subfamily 4 group A member 3)
- MAGOHB (mago homolog B, exon junction complex subunit)
- LPAL2 (lipoprotein(a) like 2 (pseudogene))
- PTPN22 (protein tyrosine phosphatase non-receptor type 22)
- ADH5 (alcohol dehydrogenase 5 (class III), chi polypeptide)
- SMNDC1 (survival motor neuron domain containing 1)
- BHLHE40 (basic helix-loop-helix family member e40)
- LOX (lysyl oxidase)
- LEPR (leptin receptor)
- CNOT8 (CCR4-NOT transcription complex subunit 8)
- EPAS1 (endothelial PAS domain protein 1)
- LIMCH1 (LIM and calponin homology domains 1)
- PPP1R14B (protein phosphatase 1 regulatory inhibitor subunit 14B)
- EPB41L2 (erythrocyte membrane protein band 4.1 like 2)
- NFIB (nuclear factor I B)
- IFI44L (interferon induced protein 44 like)
- NPEPL1 (aminopeptidase like 1)
- BMP3 (bone morphogenetic protein 3)
- DPF2 (double PHD fingers 2)
- L1CAM (L1 cell adhesion molecule)
- ARHGAP28 (Rho GTPase activating protein 28)
- ACD (ACD shelterin complex subunit and telomerase recruitment factor)
- ATP6V0E1 (ATPase H+ transporting V0 subunit e1)
- BLNK (B cell linker)

Down-regulated or lower (25):
EIF2S1, NTRK2, IGFBP1, FMO2, ADCY2, ALDH3B1, ADAM28, NOS3, PPP2R5D, ARID1A, GRK6, PYGL, GTF3C2, AKTIP, CASKIN2, ZNF862, DNAJB5, NPFFR1, PLSCR1, GOLGB1, CREM, EHD3, ALX3, IGFBP2, AGBL5
